Gene list: Darinaparsin_SW 1271
Species: Homo sapiens
Database: Harmonizome dataset Tahoe Therapeutics Tahoe 100M Perturbation Atlas
Description: Darinaparsin perturbation in SW 1271 cell line (Tahoe Therapeutics)
Set type: drug perturbation
Association: gene-drug perturbation associations by differential expression of gene following drug perturbation
Measurement: gene expression by RNA-seq

Increased expression (100):
- HSP90B1 (heat shock protein 90 beta family member 1)
- ANGPTL4 (angiopoietin like 4)
- AKAP12 (A-kinase anchoring protein 12)
- PALM2AKAP2 (PALM2 and AKAP2 fusion)
- MACF1 (microtubule actin crosslinking factor 1)
- GAPDH (glyceraldehyde-3-phosphate dehydrogenase)
- HSP90AB1 (heat shock protein 90 alpha family class B member 1)
- MYH9 (myosin heavy chain 9)
- HSP90AA1 (heat shock protein 90 alpha family class A member 1)
- CRIM1 (cysteine rich transmembrane BMP regulator 1)
- PRKCA (protein kinase C alpha)
- YWHAZ (tyrosine 3-monooxygenase/tryptophan 5-monooxygenase activation protein zeta)
- HSPA8 (heat shock protein family A (Hsp70) member 8)
- FMNL2 (formin like 2)
- SMAD3 (SMAD family member 3)
- ANXA1 (annexin A1)
- PPFIBP1 (PPFIB scaffold protein 1)
- PLOD2 (procollagen-lysine,2-oxoglutarate 5-dioxygenase 2)
- DLGAP4 (DLG associated protein 4)
- ERBIN (erbb2 interacting protein)
- DGKD (diacylglycerol kinase delta)
- TRIO (trio Rho guanine nucleotide exchange factor)
- FLNA (filamin A)
- ITGA2 (integrin subunit alpha 2)
- FLNB (filamin B)
- ERO1A (endoplasmic reticulum oxidoreductase 1 alpha)
- NIBAN2 (niban apoptosis regulator 2)
- ITGB1 (integrin subunit beta 1)
- ELL2 (elongation factor for RNA polymerase II 2)
- IGF2BP2 (insulin like growth factor 2 mRNA binding protein 2)
- AGAP1 (ArfGAP with GTPase domain, ankyrin repeat and PH domain 1)
- YBX3 (Y-box binding protein 3)
- TBC1D8 (TBC1 domain family member 8)
- MSN (moesin)
- CPNE1 (copine 1)
- TPI1 (triosephosphate isomerase 1)
- CAPRIN2 (caprin family member 2)
- SET (SET nuclear proto-oncogene)
- UTRN (utrophin)
- ITGA6 (integrin subunit alpha 6)
- MYOF (myoferlin)
- ASAP2 (ArfGAP with SH3 domain, ankyrin repeat and PH domain 2)
- SPTAN1 (spectrin alpha, non-erythrocytic 1)
- ZSWIM6 (zinc finger SWIM-type containing 6)
- ABL2 (ABL proto-oncogene 2, non-receptor tyrosine kinase)
- ACTN1 (actinin alpha 1)
- NUMA1 (nuclear mitotic apparatus protein 1)
- APP (amyloid beta precursor protein)
- DDX5 (DEAD-box helicase 5)
- AHNAK (AHNAK nucleoprotein)
- IQGAP1 (IQ motif containing GTPase activating protein 1)
- KTN1 (kinectin 1)
- SLC2A3 (solute carrier family 2 member 3)
- ERRFI1 (ERBB receptor feedback inhibitor 1)
- AREG (amphiregulin)
- TBC1D22A (TBC1 domain family member 22A)
- LUC7L3 (LUC7 like 3 pre-mRNA splicing factor)
- ITGA3 (integrin subunit alpha 3)
- SCD (stearoyl-CoA desaturase)
- CEP250 (centrosomal protein 250)
- TPT1 (tumor protein, translationally-controlled 1)
- RPL26 (ribosomal protein L26)
- FNDC3B (fibronectin type III domain containing 3B)
- HSPA5 (heat shock protein family A (Hsp70) member 5)
- INTS6 (integrator complex subunit 6)
- FN1 (fibronectin 1)
- BASP1 (brain abundant membrane attached signal protein 1)
- NPM1 (nucleophosmin 1)
- CLIP1 (CAP-Gly domain containing linker protein 1)
- TJP1 (tight junction protein 1)
- SHB (SH2 domain containing adaptor protein B)
- MICAL2 (microtubule associated monooxygenase, calponin and LIM domain containing 2)
- AFDN (afadin, adherens junction formation factor)
- KCMF1 (potassium channel modulatory factor 1)
- RAI14 (retinoic acid induced 14)
- G3BP2 (G3BP stress granule assembly factor 2)
- EEA1 (early endosome antigen 1)
- ATP13A3 (ATPase 13A3)
- SLC4A7 (solute carrier family 4 member 7)
- NR4A3 (nuclear receptor subfamily 4 group A member 3)
- HYOU1 (hypoxia up-regulated 1)
- SLC35F2 (solute carrier family 35 member F2)
- SNX9 (sorting nexin 9)
- SETD5 (SET domain containing 5)
- YAP1 (Yes1 associated transcriptional regulator)
- SAMD4A (sterile alpha motif domain containing 4A)
- HOOK2 (hook microtubule tethering protein 2)
- SRGAP1 (SLIT-ROBO Rho GTPase activating protein 1)
- TMSB10 (thymosin beta 10)
- MYO9B (myosin IXB)
- PLEC (plectin)
- ZKSCAN1 (zinc finger with KRAB and SCAN domains 1)
- DYNC1H1 (dynein cytoplasmic 1 heavy chain 1)
- DIAPH1 (diaphanous related formin 1)
- CEP170 (centrosomal protein 170)
- AHNAK2 (AHNAK nucleoprotein 2)
- PITPNC1 (phosphatidylinositol transfer protein cytoplasmic 1)
- OXSR1 (oxidative stress responsive kinase 1)
- COL5A1 (collagen type V alpha 1 chain)
- PPP1R15A (protein phosphatase 1 regulatory subunit 15A)

Decreased expression (100):
TAS2R14 GOLGA4 BIRC6 PTMA ZC3HAV1 AKAP9 RIGI IGF2 ZBTB20 RSRC2 ITCH ZNF292 CBFA2T2 ANKHD1 PCCA ANKRD28 GLS2 DIAPH3 SEMA3A APOLD1 MON2 TAF1D PRELID2 PKM BCAS3
MTREX MKI67 HDAC9 FNIP1 CENPP SEMA3C RBM39 SOS1 DNER TBC1D5 EGR1 FTH1 MCTP1 CD44 CUL5 MARCHF7 ERCC6L2 SMC4 PHLDA1 NUP214 LRRC49 WWOX AHCTF1 SREK1 AFF4
PICALM DLG1 KIF2A TCERG1 FOXO3 POLR2A NBEA RB1CC1 KMT2C RPS25 MAP1B RSF1 ZNF609 YEATS2 RAB3GAP1 CDKAL1 IGF2BP3 LARP1 NCOA1 AVL9 SLC38A2 DPYD NUCB2 NKTR RFC3
ZBTB10 UBE2D3 FRS2 PAIP2 GGNBP2 TPM4 ECT2 AEBP2 ZBTB35 MKLN1 BRAF ATF7IP LUC7L2 RALGAPA1 UGCG AK1 NBAS PPFIA1 ANKRD17 BRD8 PHC3 WTAP UBE2K ZNF438 NCEH1
